Organism: Homo sapiens
Source: KEA3, L1000FWD kinase drug targets library
Content: genes that change under drugs that target the kinase (L1000)

Genes (444):
ACAT2 ACKR3 ACOT9 ACTB ACTN1 ADAMTS5 ADGRG2 ADRB2 AGA AHNAK AKR1C1 AMACR AMBP ANXA3 APBB2 APLP2 APOLD1 AQP1 AQP3 AQP9 ARHGDIB ARL4A ASAP3 ASNS ASS1
ATP1B1 ATP1B3 BACE2 BASP1 BBOX1 BCL2A1 BIRC3 BIRC7 BLVRA BMP2 BMP4 BSCL2 BTK C1S C2CD5 CA2 CADM1 CAP2 CAPG CAPZB CAV1 CBFB CBS CCDC85B CCL20
CCN1 CCN2 CCNB2 CCND1 CCND2 CCT2 CD40 CD44 CD52 CDC20 CDC42 CDC45 CDH19 CDK6 CDKN3 CEACAM5 CEBPG CFTR CHAC1 CHST1 CHST2 CKS2 CLCA4 CLU CMAS
CNN2 CNPPD1 CNTNAP2 COCH COL4A5 COL4A6 COXFA4L2 CPD CPQ CSF2RB CSRP1 CSTB CTSC CXCL14 CYB5B CYBA CYP4B1 CYP51A1 DAB2 DBI DCBLD2 DCN DCUN1D4 DDIT4 DEPDC1
DHCR24 DHCR7 DHRS2 DLGAP5 DNAJC12 DNTT DOCK10 DOK5 DPY19L1 DPYSL3 DYRK2 EBP EIF1 EIF4EBP1 EIF4G1 EIF5 EIF5A EIF5B ELL2 ELOVL6 ENDOD1 ENO2 EPHA3 EPN2 EPS8
ETNK1 ETS2 EXOSC4 EZR F12 F13A1 F2RL1 F3 FABP1 FABP3 FABP6 FADS1 FADS2 FAM3C FARP1 FDFT1 FDPS FEZ1 FGF2 FGFR3 FOCAD FOLR1 FOSL1 FOXL2 FOXO1
FRZB FSCN1 FSD1 FXR1 FZD10 GAL GALNT1 GARRE1 GAS6 GAS7 GBP1 GGH GLG1 GLS GLUD1 GLUL GNAS GOLGA8A GOLM1 GPC4 GPER1 GPM6A GPM6B GPX2 GRAMD2B
GREB1 GREM1 GSAP H1-2 HBB HMG20B HMGCR HMGCS1 HMMR HNRNPL HOXB6 HOXB7 HPGD HSD17B7 HSP90AA1 HSP90B1 ID1 ID3 ID4 IDH1 IDI1 IER3 IFNAR1 IGFBP5 IL17RB
IL1A IL32 IQGAP1 ISG15 ISL1 ITGB1 ITGB1BP1 ITGB6 ITM2A JCHAIN JPT1 JUN KCNMA1 KIAA0753 KIF14 KIF20A KLF2 KLF4 KLF5 KMO KPNA2 KRT14 KRT17 LAMB1 LAMC2
LARP1 LDLR LEF1 LGALS3BP LGR5 LIMA1 LIMCH1 LIMS1 LIPA LONP2 LPAR6 LSS LUM LXN LYST MAGEA3 MAGEA6 MALL MAMLD1 MAN1A1 MAOB MARCKS MBOAT7 ME1 MKI67
MME MMP12 MMP3 MPST MSMO1 MT1E MT1F MT1G MT1HL1 MT1X MTMR11 MVD MX1 MXRA5 N4BP2L2 NADK NCAM1 NDP NDUFA6 NEBL NEFL NEK2 NES NEU1 NLRP2
NMI NOL3 NOTCH2NLA NPEPL1 NPIPB3 NPY NPY1R NR1H4 NR2F6 NSDHL NTRK2 NTS NUAK1 NUP210 NUP85 NUPR1 ODC1 OPN3 ORAI3 PAH PAPSS2 PBX1 PDHA1 PDZK1 PDZK1IP1
PFKL PFN1 PGLS PHGDH PHYH PLA1A PLAU PLCB4 PLEKHA5 PLIN2 PLK1 PLS3 PLTP PNPLA3 POSTN POU4F1 PPIB PPP1R3C PRDX4 PROM1 PRPH PRSS3 PSAT1 PSMF1 PSPH
PTEN PTGER4 PTTG1 PYROXD1 RAB13 RAD21 RAP1GAP RAPGEF2 RASGRP1 RASSF2 RBBP7 RBCK1 RBP1 RCN2 REC8 RECQL RETREG2 RGS4 RHOB RHOBTB1 RHOBTB3 RPN2 RTN1 RUBCNL S100P
SAMM50 SATB2 SCD SCG5 SCGB1D2 SCGB2A2 SDC2 SELENOP SELL SEMA6A SERBP1 SERPINA1 SERPINB5 SFPQ SFRP1 SGCB SH3BP4 SHMT2 SLC23A2 SLC25A1 SLC25A37 SLC2A5 SLC38A6 SLC47A1 SLC4A4
SLC5A3 SLC7A11 SON SORL1 SPTBN1 SQLE SREBF2 SRPK2 SRRM1 SSPN SSRP1 SST ST3GAL5 STAP2 STAR STC1 STC2 STK26 STK38 SULF1 SUSD5 SYNCRIP TAGLN TAGLN2 TCF4
TCP1 TENT5A TF TFF3 TFPI2 TGFB1 THAP11 TIAM1 TM7SF2 TMEM63A TMEM97 TNC TNFRSF11B TNFRSF12A TOR1A TOX3 TPBG TPX2 TRAF5 TRIB3 TRPS1 TSC22D1 TSPAN13 TSPAN7 TST
TUBA4A TXN TYMS TYROBP UBA1 UPK1B USP1 USP11 VCAN VIM WFS1 WNT5A XIST YPEL5 YWHAB YWHAE ZNF83 ZSCAN18 ZYX

Set: PRKCA.PRKCB.PRKCD.PRKCE.PRKCG.PRKCI.PRKCQ.PRKCZ PCLB002 HEPG2 24H:BRD-K93754473:10
